# LYRM7

Organism: Homo sapiens
Source: Enrichr library LINCS L1000 CRISPR KO Consensus Sigs
Set type: genes differentially expressed after knockdown, knockout, mutation or overexpression of the named gene
Resource: https://maayanlab.cloud/sigcom-lincs/#/Download

Up-regulated or higher (247):
ABCC4, ACSM3, ADCY1, AGR2, AKAP7, AKR7A2, ALDH2, ALOX5, AMACR, AMD1, ANXA4, AOC1, APPBP2, ARG1, ARHGAP22, ARMCX5, ATXN10, BANK1, BASP1, BCAM, BPHL, BTK, C2CD5, CA12, CCL19,
CCL5, CCNF, CD2, CD320, CD38, CD8A, CDC42EP3, CDH1, CDH17, CDKN1B, CEACAM6, CEACAM8, CENPU, CHAC1, CHN2, CHST2, CKB, CLCN4, CLGN, COL9A2, COPS7A, CPA3, CRYM, CST7, CTBP2,
CTH, CXCL11, CXCL13, CXCL3, CXCL9, CYBB, CYP4F3, DDAH1, DDX6, DEFA4, DEGS1, DEPTOR, DGKZ, DPEP1, DSC1, EAF2, EFHD2, EFNB2, EIF1AY, EIF4E, ELOVL5, EML3, EMP3, EPHA4, EPHB2,
FADS1, FADS2, FASN, FBXO28, FECH, FGFR3, FKBP9, FLG, FST, GALC, GALNT1, GCA, GJA1, GLB1L2, GLUD1, GMPR, GPX2, GSS, GZMK, HAL, HBS1L, HDAC4, HEPH, HGSNAT, HMGB3,
HNRNPH2, HS2ST1, HSD17B12, HSD17B8, ICA1, ICAM2, IDO1, IGFBP4, IL18RAP, IL7R, IPO13, ITGA8, ITPK1, JAG1, JUP, KCND3, KDM5D, KLHDC2, KLK2, KLK3, KRT2, LCN2, LGR5, LPAR1, LRP4,
LSM5, LST1, LTBP1, LXN, MAP7, MCM6, MICAL2, MINK1, MIOS, MMP12, MMP9, MRPS10, MTCL1, MYB, NAV3, NBL1, NDRG1, NEFH, NEO1, NINJ2, NIPSNAP2, NKX3-1, NMU, NOX1, NPY,
NTS, NVL, OLFM4, P2RY13, PAEP, PAK1IP1, PARM1, PBLD, PCP4, PDLIM4, PDZD8, PFKM, PIP5K1C, PIR, PKM, PLA2G7, PLCB3, PMEL, PPP3CB, PRG2, PRTN3, PRUNE2, PSPH, PSTPIP2, PTGS2,
PTK2B, PTP4A2, PTPRD, PYGB, QDPR, RAB13, RACGAP1, RAMP1, REG1A, REG1B, REG3A, RERE, RGL1, RNASE6, RNF19B, RNF43, RORA, RPRD2, RPS4Y1, RTN1, RTN3, SAMSN1, SATB2, SERPINE2, SERPINI1,
SFN, SHISAL1, SLC37A4, SLC3A1, SLC44A4, SLC7A8, SLCO1B3, SLCO4C1, SMG7, SMS, SMTN, SORD, SPINT2, SRD5A1, SSX2IP, ST18, SUCO, SYNE1, TARP, TDO2, TECR, TFF3, TGFB1I1, TGM2, THAP12,
TIMM22, TMEM106C, TMEM158, TMEM97, TNFRSF25, TPSAB1, TPSB2, TRIB2, TSN, TSPO, TST, TTC38, UBR4, VAMP3, VCAM1, VEGFA, WDR7, XCL1, ZBTB18, ZCCHC10, ZMIZ2, ZNF329

Down-regulated or lower (244):
ABLIM1, ACTB, ADA, ADGRL2, ADH1B, ADIPOQ, ADM, AKAP12, AKIRIN1, AKR1B10, ALB, ALCAM, ANXA1, AOX1, AP1S1, ARHGEF40, ARL14, ASAP1, ATAD2, ATF3, AURKB, B2M, BEX1, BEX4, BID,
BST2, C3, CA2, CANX, CARHSP1, CARMIL1, CCN1, CCN2, CCNG1, CCNL1, CD14, CD164, CD36, CD53, CD59, CFAP20, CHMP1B, CLIC5, CNN2, COL9A3, COPA, CRABP2, CRK, CRYAB, CTSC,
CTTN, CXCL12, CYP4B1, DCN, DDX21, DHRS2, DHRS3, DKK1, DLST, DMTF1, EDN3, EEF1A2, EFEMP1, EGR2, EIF2S3, EIF4A1, EIF5, EIF5A, ELL2, EMP1, EXOC5, FABP4, FBLN5, FDX1, FGF13,
FGF9, FHL1, FIS1, FMO2, FN1, FOLR1, FOXG1, FXYD5, FZD6, GABRP, GASK1B, GLT8D2, GNA13, GNAS, GOLGA8A, GPC3, GPRC5A, GSN, GYPC, HACD3, HEY1, HHEX, HK2, HLA-B, HLA-DRA,
HSP90AA1, HSPA1A, HSPB1, HSPD1, ID3, IFI16, IFI27, IFI44L, IFIT1, IGF2BP3, IKBKE, ISG15, ITGA6, KLF6, KLF7, KLF9, KRT13, KRT18, KRT19, KRT23, KRT7, KRT8, L1CAM, LAMA2, LBP,
LGALS3BP, LMCD1, LOX, LPIN1, LPL, LPXN, LRRFIP1, LRRN3, LUM, LY96, MAGEA1, MAGEA12, MAGEA3, MAGEA6, MAL, MBD2, MBOAT7, MCL1, MED6, MFAP5, MNAT1, MOXD1, MRPL15, MT2A, MX1,
MX2, NFATC3, NHERF1, NOP16, NPM1, NT5C2, OAZ1, ODAM, OXA1L, OXTR, PDAP1, PDZD2, PEG10, PEG3, PHLDA1, PIGP, PLEKHJ1, PLK1, PLK3, PMAIP1, POLD4, POSTN, PRKCD, PRMT1, PRNP,
PSCA, PSMC3, PTGER4, RAB11FIP1, RAB1A, RASA4, RBM5, RBMS1, RDX, RFC2, RFTN1, RGCC, RHOBTB3, RMND1, RNF130, RNFT1, RRS1, RSL1D1, S100A10, S100A7, SCAMP1, SCD5, SDC2, SERPINA3, SERPINA5,
SFRP1, SGCE, SGK1, SLC27A6, SLC2A10, SLC35G2, SOBP, SOHLH2, SOX11, SPARC, SPRR3, SRSF1, SSBP2, STIP1, STK10, TAC1, TAGLN2, TCP1, TCTA, TENT5A, TEX10, TF, TFAP2C, TFDP1, TGFBR2,
THBS2, TMED9, TMEM204, TMEM243, TMEM45A, TNFRSF12A, TNNC1, TRAM1, TRIM22, TWF2, U2AF1, UBE2E3, UBE2H, UBXN7, XPO7, YIPF5, ZMAT3, ZNF207, ZNF281
